RUNX1 KO MOUSE GSE2592 CREEDSID GENE 278 UP
Mus musculus (genes given as human orthologs), ChEA3 benchmark signatures

Content: genes that go up after a single transcription factor is knocked out, knocked down or overexpressed (GEO study)

Genes (279):
AP3S1, UQCRB, DCN, GNAI3, RND3, PIGX, IMMP1L, ZC3H11A, HNRNPA3, MSANTD4, SUMO2, SNHG8, PFN2, TIMM21, SDF2, CNBP, HAUS3, CALM2, STMN3, MAGOH, DNM3OS, H3-3A, CALU, MATR3, TSPAN6,
DYNLL2, HMGCS1, PGRMC1, APEX1, HNRNPDL, ZFAND6, TAF13, EIF4A2, DNAJA1, FEN1, SMC4, GABARAP, PSMA2, RPL22L1, COXFA4, MRPL24, RPL36A, NCKAP1, CUL4B, REV3L, CDK1, RPL18A, TCEAL1, NDUFA9, BZW1,
MIAT, HMGB1, NSFL1C, NEDD4, PCBD1, RABGGTB, RPS14, MOCS2, KPNA3, STAG2, EIF3E, PPIA, TTC3, DNAJC8, TMA7, GNL3, PLRG1, YWHAQ, NAP1L4, NPM1, MTX2, DNAJC10, UBE2E1, RPL31, RRAGA,
TCEAL9, DOCK11, DNAJC7, SKA2, XIST, HSP90B1, LAGE3, SNCG, CNPY4, CDK4, PSMC6, THOC2, POLR2B, LDHB, PIGP, IDH1, UQCRC2, MED4, APRT, CRABP2, PPP6C, IDI1, PRPF38A, ELP2, H2AZ1,
DENND5A, PDIA6, TMEM165, CDC123, CLK1, SLC22A17, STMN2, ARL6IP1, MIR17HG, RPS28, GTF2B, RPS17, LUM, RPL10, PSMA4, CUL1, MKI67, LAPTM4A, CENPF, DCAF13, KPNA2, RPL23, ZRANB2, ANXA5, HAT1,
IGF1, CFDP1, RPL7, NDUFS1, TAGLN3, GPBP1, TRAPPC1, CRYZL1, PEX13, MEG3, TFG, NME2, TCP1, BASP1, NDUFA1, SEM1, ARHGAP5, SHCBP1, FABP7, FLRT2, RARS2, VBP1, USP47, PTMA, FKBP3,
RPS7, PTN, HNRNPC, SUMO1, ATP5PF, TPM4, TMSB4X, RPL38, TDP2, EIF2S2, SRP9, CETN3, MRPS33, GSTM5, POSTN, EXOSC9, CEP20, NACA, KXD1, CSE1L, CKS2, RPL10A, TMEM223, COPS2, ARMCX3,
RARS1, RPS5, FILIP1L, ZC4H2, POLR2G, ZIC1, SNRPG, TRIM33, MYL6, RPL26, ALB, CEPT1, XPO1, RPL22, MAK16, HNRNPH1, PLAGL1, FSTL1, TPT1, RPL23A, UBA3, TMEM87A, PLOD2, SKP1, PROM1,
ASAH1, SLC35B1, RPL36AL, MRPS22, NAE1, RPL9, GNG3, GAP43, ZWINT, CAPZA2, AHSA2P, PRDX1, WSB1, RPL5, SLC39A10, ABRACL, SUB1, MACROH2A2, CTHRC1, NDUFA2, LSM3, NUF2, TCEAL8, COL5A2, FCF1,
FNBP1L, PAIP2, SAR1B, FMNL2, SSR3, SF3B1, PSMA3, CSDE1, ANXA2, COX6B1, NREP, ITM2A, RANBP1, COX7A2, CACNG7, ATP5F1C, SNAP47, PMP22, SMC1A, PSMB3, CNPY2, PRXL2B, VAT1, DDX3X, DYNC1I2,
ASF1A, RPS4X, RPS29, SPTSSA, EID1, RPL35A, GSTA4, RPL34, LUC7L3, HSP90AA1, SEPTIN7, PRPSAP2, PTTG1, CASD1, CACYBP, E2F5, ERO1A, POLR1H, CAPZA1, EMC2, CHORDC1, SLIRP, PPIB, TIMM8B, PCNP,
EEF1A1, FAP, GPN3, RPSA
